Set: ODC1
Species: Homo sapiens
Database: Harmonizome dataset LINCS L1000 CMAP CRISPR Knockout Consensus Signatures
Description: ornithine decarboxylase 1. This gene encodes the rate-limiting enzyme of the polyamine biosynthesis pathway which catalyzes ornithine to putrescine. The activity level for the enzyme varies in response to growth-promoting stimuli and exhibits a high turnover rate in comparison to other mammalian proteins. Originally localized to both chromosomes 2 and 7, the gene encoding this enzyme has been determined to be located on 2p25, with a pseudogene located on 7q31-qter. Multiple alternatively spliced transcript variants encoding distinct isoforms have been identified. [provided by RefSeq, Dec 2013] (NCBI Entrez Gene Database, 4953)
Link: https://ncbi.nlm.nih.gov/gene/4953
Set type: gene perturbation
Association: gene-gene associations by differential expression of gene A following perturbation of gene B
Measurement: gene expression by L1000 assay

Increased expression (250):
XIC, STC2, CHAC1, SPINT2, UFM1, SLC7A5, YPEL5, AREG, CXCL9, ATF3, DNAJB9, DDIT3, SLC7A1, ASNS, ANXA3, SNHG32, CLC, COL11A1, SIK1, COL4A5, IFI27, DEPTOR, CSRP1, JCHAIN, PLAT,
INHBA, DDIT4, HERPUD1, PCK2, DNAJC12, SH3YL1, WARS1, EGR1, GNG11, KLHL9, PRG2, CXCL13, KRT81, GEM, SLC19A2, ZNF331, IRF9, SNAI2, XBP1, ATF4, TRIB3, SCGB2A2, XPNPEP1, MPO, QSOX1,
ALCAM, HLA-DQA1, GADD45A, TNFRSF10B, ADI1, LXN, GARS1, MBNL2, NR4A2, NEBL, AARS1, TSPAN4, THY1, TSC22D3, WIPF1, AMIGO2, SCGB1D2, SDC4, LGALS3BP, PFKM, GABRP, CIRBP, LOXL2, FBN2, CXCL10,
FTH1, TRAF5, BASP1, TFPI2, IDO1, BEX4, EXT1, VEGFC, P4HTM, CYFIP2, CTH, BIK, NOX4, RRP12, MICAL2, SARS1, EIF2AK3, YARS1, MYOF, ARHGEF2, VEGFA, PFKFB3, MGAM, FKBP11, CNTN1,
CREB3L2, BET1, CTNND1, NMRK1, KRT14, CTBP2, ARMCX3, SAT1, HSPA13, DYNLL1, AZU1, CUTA, IRS2, RCAN1, ISG15, GPNMB, RGS5, SLC25A36, CYB5R1, VTCN1, PDGFD, PLAU, KRT7, MBL2, SMARCA2,
HBD, CXCL11, PPIC, ITM2B, NIBAN1, VPS13B, H2AC6, SLC16A4, EDEM1, STAT1, PLD3, PSAT1, ATP6V1G1, TBX2, GCA, EFR3A, GLS, SCG5, SUB1, CDH1, GRB7, CCNB1IP1, DACH1, ALDH6A1, GUCY1A1,
CST7, BTG1, PLK2, PXDC1, CPA3, IFT20, GPX1, ENPP4, LDOC1, EDN1, NTRK2, AUTS2, KRT5, IFRD1, ECM1, AGTR1, AMOTL2, SKAP2, GRB10, TGIF1, LIMCH1, TNFRSF12A, IFI6, MED13, MFAP3L,
ATP5MJ, MAP1LC3B, SPRY2, TMEM39A, EFHD1, SUCO, LRRC17, CD86, PPM1H, OLFML2A, FRMD4B, SERPINI1, RNASE3, WWC3, COL4A3, HBEGF, SEPTIN4, CDKN1A, OXTR, HSPH1, CD52, CYTIP, GPR137B, GALC, SERPINB1,
ZFYVE16, SERPINB2, MAST4, TPCN1, CD55, C1orf54, VLDLR, DNAJC6, SHMT2, ENTPD4, GZMA, FOLR1, OAT, ZBTB18, ATP2A2, DAB2, TCEAL4, ADD3, SLC3A2, RASSF2, UCHL3, SCUBE2, ARF4, DYSF, NEDD4,
TUFT1, INHBE, MAFF, VAV3, DDAH1, EVI2A, FNDC3B, GDF15, ABCG1, TXNIP, MME, LY96, IL1A, RGS16, VGLL4, APPBP2, NUP58, GREM1, RGS4, KYAT3, NELL1, ISYNA1, RHOQ, IGLL1, ADGRF5

Decreased expression (248):
RPS4Y1, MAGEA3, DPYSL3, PLA2G2A, HSPA1A, HPGD, EMX2, GAL, KDM5D, AK4, F3, CHP1, MAGEA12, CHKB, TUBB2A, AKR1C2, CES1, LGALS13, SCD, MAOB, NFKBIE, EIF1AY, LMNB1, FCGBP, CHRDL1,
EIF5, PLK1, DHRS2, AKR1C1, MYH11, PRC1, CDC20, CRYBG1, TMSB15A, TLCD3A, CRIP1, POLE2, SPINK5, AHNAK, FOXM1, KIF20A, TUBB4B, IRAK1, SCNN1A, PRKCB, LIG1, OLFM1, SERPINF1, GOLM1, FASN,
C1orf115, AKAP12, TSPAN8, PNMA1, IGFBP5, CCNA2, UNG, HP, PITX3, SERPINA1, DDX3Y, SORD, AKR1C3, S100A10, HMGB3, ASF1B, MARCKS, ANPEP, PRUNE2, TGFBR3, AKR1B10, TMT1A, TRIP13, MEX3D, ENO2,
TUBB3, ADGRG2, GAPDH, TSPAN6, PBK, ADGRE5, TPX2, BIRC5, PLBD1, RHOB, SPON1, OIP5, LCP1, THAP11, BHLHE41, CDKN2C, FZD5, PLIN2, PPARG, MALL, COLEC12, APOB, ALB, NCAPD3, ACTG2,
SCD5, HOPX, CX3CR1, SYNCRIP, H2AX, TMEM100, IMPA2, MYBL2, DES, C3, LEPR, BUB1, UBL4A, SPR, PLN, FKBP1B, GTSE1, AXIN1, ST6GAL1, TUBB6, CEP55, MCM10, AGT, ORM1, DDX11,
NHERF1, TP53I3, NSG1, BMPR1A, DLAT, PRDX2, TFF3, HSPB8, KRT19, CA12, EIF5A, MT1M, LAMA4, GALNT12, LAMP5, CEACAM1, MCM3, APOA2, RPS6KA1, F13A1, HOXC10, AFP, EGLN1, TSEN2, RELN,
IL17RB, EMP2, CASP10, SERPINA3, PSMD2, DLGAP5, WASF2, SATB2, MLLT11, MINDY1, ZNF589, DEPDC1, CLCA4, FADS1, PRKD3, MATN2, NCAPG2, FERMT1, AMD1, SERPINE2, SUV39H1, FLNA, STEAP1, PLCB3, NEK2,
ERBB2, EGLN3, EIF5B, SLC6A8, ASCL1, SNRPA, DHRS9, LRP4, MCM5, RAF1, CDCA3, UGT2B17, GINS1, RARRES2, PRMT2, KIF14, KIF5C, AQP8, GBP2, NEAT1, KLF2, PCOLCE2, GCLM, FGB, MUC4,
FAIM, MCM2, MAP4K4, TUBG1, PDE3B, CCNF, SNRNP200, PTGER4, INSIG1, NDC80, CLPX, CENPX, CEACAM5, GLTP, ANP32A, ATG5, APOA1, HSD17B2, ABCA8, SLC43A3, MX2, MMP1, IARS2, ARID4A, MDFIC,
PPL, MAPK1, MT1E, XPO7, ADIRF, SPP1, PSMD11, MAFB, SLC25A1, ARL14, KCTD12, KCNMB1, GLDC, CLCA1, AURKA, GLB1, NUP62, ADH5, NANOG, SSX1, CALCA, CP, CHP2
